Organism: Homo sapiens
Source: Harmonizome dataset RummaGEO Gene Perturbation Signatures
Set type: gene perturbation
Association: gene-gene perturbation associations by differential expression of genes across RNA-seq samples from NCBI GEO
Measurement: gene expression by RNA-seq

Increased expression (423):
AARS1, ABCA5, ABHD2, ACLY, ACO1, ACO2, ACTA2, ACTG1, ADAM19, ADAT1, ADGRL2, ADM2, ADORA2A, ADSL, AEN, ALDH1B1, ALPK2, ALX1, ANKRD11, ANXA1, ANXA3, AOPEP, AP1B1, APLP2, APRT,
ARFGEF3, ARHGAP28, ARMCX2, ASB1, ASB9, ATF4, ATP5MC1, ATP6V1E1, ATXN10, ATXN1L, BCL9, BCOR, BICD1, BICD2, BID, BMPER, BNC1, BYSL, C1orf115, CA12, CADM1, CAPN2, CARD10, CAV1, CAV2,
CBX6, CBY1, CCDC190, CCDC6, CCDC8, CCN4, CCT7, CDC42EP3, CDC45, CDCP1, CDH11, CDH18, CDK15, CDPF1, CELF2, CEMIP, CERK, CHORDC1, CLDN11, CLDN7, CLTCL1, COA4, COG4, COL4A1, COL4A2,
COL6A1, COL6A3, COMT, COTL1, CPXM1, CRKL, CSNK1E, CSPG4, CSRP1, CTNNB1, CTNND1, CTSC, CXCL12, CYB5B, CYCS, CYP24A1, DAB2, DAB2IP, DAPK1, DEPDC5, DESI2, DFFA, DHODH, DKK2, DOCK10,
DOP1B, DPP3, DPYSL3, DUSP2, E2F4, EEF1E1, EEF1G, EI24, EID1, EIF3D, EIF3L, ELOVL2, EPAS1, EPHA3, EPHB6, ETS1, EVI2A, EWSR1, FAAP100, FABP5, FAM120A, FAM133A, FAM13C, FAM167A, FBXO7,
FDFT1, FERMT2, FOSL1, FOSL2, FOXO3, FOXP1, FTSJ3, FZD7, G0S2, GALNT15, GALNT3, GAN, GBP2, GCAT, GCNT2, GFRA1, GGA1, GJA1, GLIPR1, GLUL, GNA12, GOT2, GPCPD1, GPRC5B, GRK3,
GSK3B, GSPT1, GTSE1, GYG2, HDDC2, HDGFL3, HEG1, HERPUD1, HID1, HMBS, HMGXB4, HNMT, HPS4, HSBP1, HSP90AB1, HYOU1, IER3, IGF2BP2, IGFBP3, IGFBP4, IMPDH2, INHBB, IRAK1, ISCA1, ISOC1,
ITGA11, JAM2, JAM3, JCAD, JMJD4, JMJD6, JOSD1, KCNE4, KCNH7, KCTD10, KCTD17, KIAA1549L, KIF5C, KLHL4, KREMEN1, KRT222, L3MBTL2, LAMA4, LAMB3, LAMTOR1, LASP1, LAYN, LMO4, LOC102724560, LONP2,
LPAR1, LRIG1, LRRFIP2, LYPD6B, LZTS1, MAN1A1, MAN1B1, MAP3K7CL, MAP4, MAPK1, MAPK11, MAPK12, MAPKAP1, MARCHF3, MCM5, MDC1, MEAK7, MECOM, MED20, METAP1, MICAL2, MICALL1, MIURF, MOK, MSANTD3,
MSI2, MSN, MTA2, MXRA7, MYC, MYEF2, MYH9, NAGA, NAP1L3, NAV3, NEFM, NEK6, NETO2, NF2, NFATC3, NIP7, NIPAL1, NIPSNAP1, NOB1, NOP56, NPTN, NRG1, NSD2, NUP93, ODF2,
P2RX6, PACSIN2, PAFAH1B2, PALM2AKAP2, PBDC1, PDE12, PDGFD, PDGFRA, PES1, PEX26, PGAP4, PHC1, PHKB, PHLDB2, PIGW, PITPNB, PKM, PKP2, PLAGL1, PMEPA1, PNMA6A, PNO1, PNPLA3, POLDIP3, POLR3H,
PPIB, PPIL2, PPM1H, PPP1R9A, PPP2R1B, PPP3CA, PRICKLE1, PRKCA, PRPF19, PRPS1L1, PRSS23, PSMD11, PSMD2, PSME3, PTPN1, PTPRG, PURB, PWP2, PXDN, PXK, PYCR1, PYCR3, QNG1, RAD23B, RAD51C,
RANGAP1, RBL2, RFLNB, RFT1, RGS4, RND3, RNF185, RNF26, RPL12, RPL14, RPL15, RRP7A, RRP9, RRS1, RSU1, RTCB, RTL10, RTL6, RUNX1, RUNX1T1, RUVBL1, SATB1, SEC14L1, SETD6, SF3B2,
SFPQ, SIAH1, SIRAL2, SLC19A1, SLC25A17, SLC25A21, SLC27A4, SLC35F2, SLC38A7, SLC6A6, SLC7A1, SMAD3, SMCO4, SMTN, SMURF2, SNAI2, SNAP29, SNRNP27, SNU13, SNX17, SOAT2, SPECC1L, SPOCD1, SQLE, SRI,
SRPRB, SRRD, SRSF1, SSRP1, ST3GAL1, ST6GAL2, ST6GALNAC5, STAT5B, STIP1, SUMO2, SYNJ2, TAB1, TACC1, TADA3, TAGLN, TANC1, TBC1D5, TCF20, TCF25, TENM2, TES, TFIP11, TGFB2, TGFBR2, THBS1,
THOC5, THY1, TIMP3, TJP2, TNFAIP6, TNNC1, TOMM22, TOMM34, TP53I11, TPM1, TPM2, TRAK1, TSPYL1, TTC28, TUB, TUBB, TXN2, TXNDC5, UBE2L3, UBL3, UBQLN1, UFD1, UGT8, URM1, USB1,
USP32, UTP4, VAT1L, VCL, VCP, VGLL3, VIM, VOPP1, VTA1, WDR1, WDR4, WDR46, WDR77, WNT5B, XBP1, YWHAH, ZBED4, ZC3H7B, ZDHHC7, ZNF280B, ZNF70, ZNF93, ZSCAN18

Gene list: GSE209601_2_v_3_mef2a_human
ac16 wt mef2a cell line vs ac16 ddx41 ko mock cell line (RummaGEO, )
Study: GSE209601
Link: https://rummageo.com/term-search?q=GSE209601
